CPC010 VCAP 24H-BRD-K43913647-10.0
Homo sapiens, Enrichr library LINCS L1000 Chem Pert

Set type: genes differentially expressed after treatment with a drug or compound
Resource: https://clue.io/

Up-regulated or higher (36):
- CHMP6 (charged multivesicular body protein 6)
- CLN3 (CLN3 lysosomal/endosomal transmembrane protein, battenin)
- RAB31 (RAB31, member RAS oncogene family)
- IFFO1 (intermediate filament family orphan 1)
- RREB1 (ras responsive element binding protein 1)
- PDIA6 (protein disulfide isomerase family A member 6)
- CNMD (chondromodulin)
- CSF2RA (colony stimulating factor 2 receptor subunit alpha)
- ERBIN (erbb2 interacting protein)
- PRKACA (protein kinase cAMP-activated catalytic subunit alpha)
- PSMG1 (proteasome assembly chaperone 1)
- CYP51A1 (cytochrome P450 family 51 subfamily A member 1)
- CNTNAP1 (contactin associated protein 1)
- NPEPL1 (aminopeptidase like 1)
- CD24 (CD24 molecule)
- DNAAF2 (dynein axonemal assembly factor 2)
- RPA1 (replication protein A1)
- PKLR (pyruvate kinase L/R)
- CPNE6 (copine 6)
- CPOX (coproporphyrinogen oxidase)
- WSB2 (WD repeat and SOCS box containing 2)
- NTRK2 (neurotrophic receptor tyrosine kinase 2)
- PIP4K2B (phosphatidylinositol-5-phosphate 4-kinase type 2 beta)
- REEP4 (receptor accessory protein 4)
- TNIP1 (TNFAIP3 interacting protein 1)
- SLC14A2 (solute carrier family 14 member 2)
- NOP14-AS1 (NOP14 antisense RNA 1)
- CD47 (CD47 molecule)
- WNT7A (Wnt family member 7A)
- CXXC1 (CXXC finger protein 1)
- GPATCH8 (G-patch domain containing 8)
- IGFBP2 (insulin like growth factor binding protein 2)
- COBLL1 (cordon-bleu WH2 repeat protein like 1)
- EED (embryonic ectoderm development)
- PAFAH1B3 (platelet activating factor acetylhydrolase 1b catalytic subunit 3)
- EPOR (erythropoietin receptor)

Down-regulated or lower (36):
AASS, ADSL, ATP6V0A1, BIN3-IT1, CARTPT, CCDC144A, CDC42, CDH3, CIB2, CLEC4A, DACT1, DOCK2, EIF4B, GINS2, GPER1, H2BC8, HSPA13, KAZALD1, KCNK5, KRT31, LMX1B, LRBA, PGGT1B, PGRMC1, PKP3,
PLS1, PYY, RABL6, RAD50, SEC61A2, SNTB2, STX16, SYT11, TCF7, TP53, UBE2L6
